Organism: Homo sapiens
Source: Enrichr library Drug Perturbations from GEO
Set type: genes differentially expressed after treatment with a drug or compound
Resource: http://www.ncbi.nlm.nih.gov/geo/

Up-regulated or higher (326):
RDH10, RPS9, DAZAP2, BTG1, RHOBTB3, LTA4H, IFI6, RPS13, ITIH5, SPINT2, TMBIM4, SELENBP1, CAMK2N1, KLF4, S100A6, CNDP2, NCSTN, BCKDHA, RSL24D1, MUC1, RPL23, EIF3L, SEC61A1, PRDX6, WBP2,
MYH9, H2AC25, RPS11, AKR1A1, TSPO, NPC2, SDHA, CMAHP, RAB25, UBC, ELF3, RPL6, PURB, FNBP1, COX5A, RPL30, ADIRF, ETFA, ATP9A, CNN3, GPNMB, SCGB1D2, GSTK1, FBLN1, TMED3,
IRX3, PRKCD, CYP4B1, PON2, CA12, RN7SL1, COMMD7, DAPP1, TCHHL1, CTNNA1, TMEM230, RPS18, IL18, GRB7, WASHC1, S100A4, H1-2, EIF2AK1, RPL35, ATP6V0E1, RPL27A, AKR1D1, COBL, ZFAND5, SUN2,
ELAPOR1, CITED4, TMBIM6, ZNFX1, LOC729603, H2BC12, FBXO32, RPL10A, STARD10, SND1, CXXC5, SASH1, CDC42EP5, MLPH, RPL12, RPL31, SCNN1A, ACTG1, HIBADH, RPS16, IMPDH2, TUG1, GLTP, TAX1BP1, GUCD1,
PITX1, SLC44A2, CGNL1, RAB40C, ATF4, RPL7, RPS2, RPSA, TMEM59, SRSF5, SPDEF, C12orf57, NHERF1, TOB1, ATP6V1G1, NOA1, ADGRG1, RPS5, RAB11A, SLC2A10, TIMP2, PRXL2A, TMEM123, SLC25A3, PSMB10,
MUCL1, CPNE3, GARS1, EIF1, COPA, CD55, CCNI, EFNA1, PGM5, P4HB, ATP6V1B1, TSC22D1, ACADM, LITAF, CTSL, PLXNB2, RNF114, TMEM79, RPS20, RPL17, PDCD4, H3P6, CAMLG, ATP6AP2, RPL18,
RPL19, RPL21, SIDT2, ERBB2, CREB3L2, NDUFB5, LASP1, CDR2L, VPS35, HMG20B, AIRE, PPP1R11, PMPCB, FARSB, SRARP, SLC44A4, CERS6, VAMP8, CDAN1, RNASET2, RASD2, EIF3D, RPS27A, PTPRF, TFAP2C,
RPS3A, PABPC1, CAPN1, MYL12B, PDE4C, RPL26, DENND11, TKT, ANKRD33, LRRC74BNL, RHPN2, PDCD7, TRPM4, RPL18A, EEF1G, VIPR1, CMTM8, TMEM87A, DERL1, CITED2, EPRS1, EIF3F, SAT1, GABPB2, LAMA5,
MKRN1, RAB9A, SERF2, PIK3IP1, SYBU, H2AC18, EEF2, PGRMC2, ALDH2, PTGES, JUND, ARID5B, PGM1, CIB1, GHITM, NUCB1, RPL35A, REEP5, LILRB3, RPLP1, SQSTM1, RPL13A, SH3GLB2, RPS3, OSBP,
BMP7, FTL, SUSD2, OSER1, CLCN7, MYO5C, CPE, RNA28S5, SPPL2A, XBP1, PRSS8, CD24, SARAF, POLR1D, BRD2, EIF4A2, TBATA, DECR1, ZNF486, TACSTD2, CRACR2B, RAB17, EIF3H, SNX27, KLHL24,
RPL13AP6, SCGB2A2, NOP53, EIF4B, TRIM2, PPT1, QARS, DBI, SDHD, RPS27, DDIT4, NUPR1, LAMP1, ABHD17C, DHRS3, FBXL20, RPL4, ULK1, C9orf152, EDN1, SLC16A12, KLF9, ZNF430, GOLPH3, PSAP,
PCBP2, RPL22, CPD, GNS, ZC2HC1A, RPL5, TP53INP2, ESYT2, FOXA1, BCAS1, KLF13, EIF3E, JUP, VTCN1, ORC6, C17orf58, WASHC5, CD81, MAL, S100P, B2M, H3-3A, LAIR1, ATP6AP1, MTSS1,
HIGD2A, ISG20, HSPB1, ECHDC2, ZDHHC7, ALPP, RPL3, CCDC6, LYPD3, LGALS3BP, RAB10, SCARB2, FAM120A, RPL15, KLHDC2, PTTG1IP, C8orf76, NCOA4, AHR, RPS4X, TPT1, VPS51, SNX3, RAB11FIP1, RPS19,
COX4I1

Down-regulated or lower (274):
ACTB, ADCY3, AHSA1, ALDOC, ANP32B, AP2S1, ARHGAP27P1, ASPM, ATAD2, ATOX1, ATP5F1EP2, ATP5MC1, ATP5ME, ATP5MF, ATP5MG, ATP5PD, ATP5PF, AURKA, AURKAIP1, BOLA2, BOLA3, BOP1, BRIX1, CALM1, CALM2,
CCNB2, CCND1, CCND3, CCT7, CDC20, CDC45, CDCA5, CDK1, CEBPB, CENPW, CFL1, CHCHD10, CHCHD2, CHLSN, CISD1, CKS1B, CKS2, CMC2, CNIH4, COX17, COX5B, COX6B1, COX6C, COX7A2, COX7B,
COX7C, COX8A, COXFA4, CPS1, CRELD2, CSE1L, CYB5B, DCTPP1, DDT, DDX39A, DEK, DHRS2, DKC1, DNAJA1, DNAJB11, DNAJC9, DNMT1, DUSP23, EBNA1BP2, ECT2, EEF1E1, EFHD1, EIF4A1, EIF5A, ELOC,
ENO1, EPCAM, F12, FAU, FEN1, FH, GALK1, GAPDH, GLDC, GLO1, GLRX5, GPX4, GTPBP4, H19, H2AZ1, H4C3, HAUS7, HES4, HMGN1, HNRNPA2B1, HNRNPAB, HNRNPD, HSP90AA1, HSP90B1, HSPA1A,
HSPA1B, HSPA8, HSPD1, HSPE1, HSPH1, ID3, IMP3, IMP4, KPNA2, KPNB1, KRT81, LACTB2, LAGE3, LDHA, LDHB, LDLR, LMNB2, LSM3, LSM5, MAL2, MALSU1, MANF, MCM6, MCM7, MCUB,
MDH2, MICOS13, MIF, MRPL12, MRPL18, MRPL21, MRPL23, MRPL36, MRPL41, MRPL51, MRPS28, MRPS6, MSH6, MT1A, MT1X, MT2A, NAXE, NDUFA1, NDUFA12, NDUFA3, NDUFAB1, NDUFS5, NDUFS8, NEDD8, NME1,
NOL7, NOP10, NOP56, NPM3, NUCLEOLIN, NUDC, NUSAP1, NXT1, OAZ1, ODC1, ORM1, ORM2, PAICS, PAQR4, PARK7, PARP1, PAXX, PDCD5, PFN1, PGRMC1, PNP, POLE3, POLR2I, POMP, PPIAL4A,
PRC1, PRDX1, PRDX4, PSMA5, PSMA6, PSMB3, PSMB6, PSMD14, PTBP1, PTGES3, PTMA, PTTG1, PTTG3P, PUF60, RAB5IF, RANBP1, RANGAP1, RBX1, ROMO1, RPA3, RPL13AP20, RPL13AP3, RPL38, RPL39L, RPL8,
RPS10, RPS12, RPS17, RPS21, RPS24, RPS26P11, RPS7, RRM1, S100A16, S100A8, S100A9, SACK1D, SDF2L1, SEC61G, SEM1, SLC16A3, SLC25A39, SLIRP, SNAR-A1, SNRPA1, SNRPB, SNRPD2, SNRPF, SNRPG, SOD1,
SQLE, SRP14, SRRT, SRSF2, SRSF6, SSBP1, STRA13, TFDP1, TFRC, TIMM21, TIMM23, TK1, TMEM147, TMEM14B, TMSB10, TMSB4X, TMX2, TOMM40, TOMM5, TOMM7, TOP2A, TPI1, TRA2B, TRAM1, TRMT112,
TSPAN13, TUBA1A, TUBA1B, TUBA1C, TUBB, TUBB4B, TXN, TXNDC17, TYMS, UBA52, UBE2C, UBE2T, UQCC2, UQCRH, UQCRHL, UQCRQ, VDAC1, VDAC3, VKORC1, YBX1, YWHAB, YWHAH, YWHAQ, ZMPSTE24

Gene list: Lapatinib DB01259 human GSE38376 sample 2584
Study: GSE38376
